Organism: Homo sapiens
Source: Enrichr library LINCS L1000 Chem Pert
Set type: genes differentially expressed after treatment with a drug or compound
Resource: https://clue.io/

Up-regulated or higher (76):
ZNF839 SYNGR3 WNT7A NPAS2 C11orf71 AURKA ADH5 ZNF84 ALDH3A2 PRX SOX11 ZRSR2 C5 PKLR CYLD APOE RPA1 CCDC59 REEP4 CYP2A7 DICER1 MPP3 HSP90B1 CD24 CCL25
JPT2 SLC25A13 PEX5 ANXA2P2 ACAA2 KAT7 ZNRF4 POLG2 PPP1R14B PTK2B RARB DEFB1 COPS8 UTP14A ZP2 ANKRD10 NPBWR2 ST3GAL6 PMPCA ZZEF1 ZSCAN12 KLHL26 HOMER2 NR2F6 NRG1
WSB2 RHOV HSPH1 ZYX EIF1AX PNLIPRP2 CCZ1 UBE2C NPEPL1 ZNF93 SH3BP5 ITGB3 AP2S1 TAF6 ZSCAN16 ZPBP MELK RREB1 PRCP EPS8 ZNHIT1 POLR1HASP DBP EDA2R AQP1
PODNL1

Down-regulated or lower (32):
ADAR AFF1 ANK1 AZGP1 BAHCC1 BLNK BLOC1S1 BUB1 CCL27 CCL4 CDC14A CEP135 DNAJC6 DUSP3 EPB41L1 EPS15 FZD9 GATA3 GRM4 HESX1 HLA-DRA ITIH4 NPY NRTN PDE4DIP
PPFIBP2 PTGDR RASGRF1 RECK SHTN1 TBPL1 TMEM230

Set: CPC006 HEPG2 6H-mw-a1-12-10.0
